# CPC014 HCC515 6H-hy-11066-10.0

Organism: Homo sapiens
Source: Enrichr library LINCS L1000 Chem Pert
Set type: genes differentially expressed after treatment with a drug or compound
Resource: https://clue.io/

Up-regulated or higher (33):
NPHP4 ZWILCH ASPN INF2 PKP3 CCNH PRKAR1A BMERB1 ACTB RB1 APBA1 EHD2 CLCNKB DEFB1 NMT1 CADM4 AFF1 SULT1E1 POU5F1P4 ZNF821 PDHX ATF4 EEA1 KCNK7 RASGRF1
C5 FBXO24 LINC00588 BCL6 CRB1 CTSE ITGA2B MLEC

Down-regulated or lower (30):
- ABCD3 (ATP binding cassette subfamily D member 3)
- ADAMTS7 (ADAM metallopeptidase with thrombospondin type 1 motif 7)
- AGFG2 (ArfGAP with FG repeats 2)
- ALMS1 (ALMS1 centrosome and basal body associated protein)
- APMAP (adipocyte plasma membrane associated protein)
- AURKA (aurora kinase A)
- B3GALT1 (beta-1,3-galactosyltransferase 1)
- BAHCC1 (BAH domain and coiled-coil containing 1)
- CDC14B (cell division cycle 14B)
- CDC27 (cell division cycle 27)
- CEP85 (centrosomal protein 85)
- CRISP3 (cysteine rich secretory protein 3)
- CRK (CRK proto-oncogene, adaptor protein)
- DLX2 (distal-less homeobox 2)
- DTNB (dystrobrevin beta)
- EED (embryonic ectoderm development)
- FAM149B1 (family with sequence similarity 149 member B1)
- FPGS (folylpolyglutamate synthase)
- FXR1 (FMR1 autosomal homolog 1)
- GTPBP4 (GTP binding protein 4)
- GUCY1A2 (guanylate cyclase 1 soluble subunit alpha 2)
- H3C11 (H3 clustered histone 11)
- ITGA8 (integrin subunit alpha 8)
- KIF14 (kinesin family member 14)
- KRT8P12 (keratin 8 pseudogene 12)
- MRPL11 (mitochondrial ribosomal protein L11)
- NUDT21 (nudix hydrolase 21)
- PDE4DIP (phosphodiesterase 4D interacting protein)
- RPL39L (ribosomal protein L39 like)
- SMYD3 (SET and MYND domain containing 3)
